Silenced gene: CA11
Species: Homo sapiens
Database: CM4AI KOLF21J CRISPRi Gene Perturbation Atlas, Harmonizome

Up-regulated genes (247):
ABHD15 ABRA ACOT8 ACP4 ADCK5 ADGRF1 AGAP2 ALDH3B1 ALG1 AMER2 ANKRD61 APOL4 ARMC3 ARRDC2 ARSI ART1 ASB2 ATCAY ATP2B3 ATP5MC1 AXDND1 BCHE BEX1 BHLHA9 BTNL9
C2CD2L C3orf22 C6orf58 CACNA1A CACNA1F CACNA1S CACNG2 CAPSL CCER2 CCT4 CD300LF CD48 CDIP1 CEP192 CFAP299 CHD5 CHRM4 CIMAP1D CLCA4 CLIC5 CNGB3 COLEC10 COX8C CPHXL CPLX2
CRYAA CRYBA4 CTRC CX3CL1 CYP3A4 CYP4F22 CZIB DDOST DDX4 DLK1 DQX1 DUSP9 DYNLRB2 EIF3L EPHA10 ETFB ETNPPL EXOC3L1 F2 FAM181B FAM9B FBXO9 FGGY FGL2 FIMP1
FKBP1C FKBP3 FLYWCH1 FNDC7 FOLR1 FTSJ3 FZD8 GABRA6 GFY GLB1L GOLGA8K GPR146 GPR37L1 GPR83 H1-2 HAGH HELLS HK3 HLF HORMAD1 HPS4 HSD17B14 HUS1B IDH3G IL18
IL5RA ING1 KCNH4 KCNK4 KHDC3L KIF5C KLHL33 KLK14 LAMB1 LHFPL1 LHX9 LITAFD LMX1B LOC124900192 LRG1 LRRC2 LRRC24 LRRC61 LRRC71 LRRIQ4 MAGEC3 MALT1 MAPK8IP1 MEX3D MFAP5
MFSD11 MRPL55 MRPS18B MRPS24 MSTO1 MUC1 MYH13 NARS1 NCBP2L NDRG1 NGB NHLRC4 NLRP7 NPC1L1 NR1I3 NRROS NTRK1 ODF4 OR1A1 OR2A42 OR4D2 OR56A3 OTUD6A OTX1 PADI6
PCDHB10 PCDHB14 PEAR1 PEX11G PGA5 PIP PIRT PKDREJ PLAAT3 PLPP4 POLG2 POU4F1 PPID PPP6R3 PRB4 PRELP PRRT1B PRSS57 PTCH1 PTPN7 QRFPR RAI2 RANBP3L RBM46 REELD1
RFPL2 RGPD8 RHOJ RNF114 RPA4 RPL28 RPS15 RPS15A RSAD2 RSPH4A S100A4 S100B SCN1B SCRN1 SERINC4 SERPINB2 SFTA2 SLC12A2 SLC16A11 SLC25A13 SLC25A24 SLC25A35 SLC2A9 SLC30A4 SLC31A1
SLC47A1 SLCO2B1 SLITRK4 SPACA9 SPATA22 SPATA31G1 SPCS2 SPDYE9 SPMIP2 SPMIP9 SURF4 SYNDIG1 TARBP1 TAS2R46 TEKTIP1 TESPA1 TEX38 TGM6 THTPA TLR2 TLR6 TMEM119 TMEM151A TMEM179 TMEM216
TMEM254 TNIP3 TOMM34 TRPV4 TSGA10 TSPYL4 TTLL13 TWIST1 TXLNB UBQLNL UNC93A UPK3B VHL VXN WBP1 WDR87 WFDC8 ZBED6 ZNF324 ZNF366 ZNF627 ZPLD1
